Organism: Homo sapiens
Source: BioGRID ORCS
Library: Human Improved Genome-wide Knockout CRISPR Library (CRISPRn, knockout, Cas9)
Format: Pool, negative selection
Genes scored: 17995
Analysis: MaGeCK
Hit criterion: Score.3 (FDR) < 0.05
Study: Chai AWY (2020), PMID 32990596

Hits (1362):
PPP1R8, CENPM, SNU13, BRF1, RPL11, MRPL21, PSMG4, TPI1, CRCP, CPSF3, HSPA9, UBE2I, PSMB5, BIRC5, RPS8, RRM1, RUVBL2, POLD1, CCT8, SARS1, SBDS, POLR2H, DTL, IARS1, FAU,
ATP6V0C, DUT, CKAP5, SRSF2, SNRPD3, MAX, RPS11, INTS11, ANAPC10, MARS1, INTS9, SF3B6, TBL3, AURKB, NARS1, RBBP4, WDR73, PSMA6, PUF60, SEC13, DYNLRB1, CTDP1, RPA3, SF1, TRMT112,
DHDDS, TONSL, TSLIG1, PFDN5, BUB3, RPL13, RPL23, NAT10, EIF3A, EEF2, NCBP2, GINS4, POLR3H, ERH, POP5, DKC1, PHF5A, PRPF19, EIF4A3, DDX54, DDX47, PPP2CA, KIF23, SNRPD2, GPN2,
MAK16, GRB2, ATP2A2, CDC27, POLR1B, RPL36, POLR2B, NUTF2, ESPL1, RPS19, MEPCE, ELAC2, VPS28, EFTUD2, SF3B3, TRAPPC3, PRPF31, PPWD1, VARS1, NSF, CDC23, SNRPD1, RPL28, PHB1, U2AF1,
SPC24, TBCD, RPS3, RPA2, RPL27A, POLR2G, ARMC7, GPN1, CTCF, NOL9, TELO2, CHMP2A, UBA52, UBE2M, KIF11, COPS5, SUPT6H, PRPF8, LSM7, PCID2, QARS1, CHEK1, PLK4, ELOB, DDOST,
CNOT3, RFC5, CHCHD4, EIF3B, PSMB2, GUK1, POLR3A, LAS1L, ATP6V0D1, BANF1, RPL8, DBR1, SNRNP25, RBX1, RPS18, PRPF38A, RPE, RPS20, PGD, POLR2D, SF3B4, MOCS3, ATP6V1A, NUDT21, GMPPB,
RCC1, PPP4C, LSM4, RACK1, EGFR, RPS9, WDR18, SF3B5, CLP1, RPL36A, ALG2, POLR2A, TRNT1, CDC37, SNRPF, CIAO2B, UBR4, CDIPT, PRMT1, TXNL4B, NRF1, MRTO4, SMU1, SNRNP70, RPP21,
VCP, PHB2, CTU1, MED11, RHEB, UBE2C, PPAN, NOP16, NAA50, CCT3, POP1, NELFCD, UXT, PFDN6, SUPT5H, NCAPG, RPL3, MCM2, LRR1, POLR1F, UFD1, CPSF2, ELP1, GNB1L, ARIH1,
HNRNPL, PGK1, FARSB, SYMPK, SEC61A1, URM1, GINS2, RABGGTB, EIF3D, POLR2F, RPA1, MYC, CHMP7, ERCC3, GTPBP4, POLR2E, RANGAP1, SRP19, RPS16, ENO1, HAUS6, FNTA, RPL18, DCTN5, RTF2,
PWP2, EIF3I, RAN, UTP6, OGT, PSMA7, DHPS, ELP3, SARS2, TSR1, PCBP1, PAK1IP1, CAPZB, HARS1, MCM3AP, DDX56, UFC1, CCNK, UTP20, COPB1, SDHC, HNRNPK, SNW1, RAD51C, SSU72,
LYRM4, NIFK, PFN1, WDR12, POLR3B, RRP1, MDN1, WEE1, MAD2L1, ABCE1, TAF1C, RRM2, RPL10A, PES1, RPS23, SRP54, EIF2S3, MAD2L2, ZPR1, TIMM10, SOD1, COPB2, GTF2A2, LARS1, ALDOA,
PSMC4, DDX20, CSE1L, SART3, PAM16, PSMA2, TUBA1B, PMF1, PSMD11, FDX2, CENPA, NOP58, KAT8, TCP1, PDCD11, FBXW11, ARL2, CRNKL1, KIF18A, PLK1, CDK1, NAA15, PKMYT1, RRS1, CHAF1B,
VMA22, ADAT3, SACM1L, MCM5, SRSF1, MED27, RPP38, CARS1, HSCB, MRPL34, NELFB, NUBP1, FNTB, TSR2, RPL37A, RAD51, WDR75, GRWD1, CDC16, HMGCR, TRIM37, IMP4, YJU2, PGGT1B, PFDN2,
CDK7, MTREX, ACTB, TUBG1, OSGEP, DDX21, SS18L2, HYPK, PRIM1, USP39, MED6, CDC45, METTL16, ALG1, SDE2, SMC1A, YARS1, WDR33, RBM14, CRLS1, XAB2, CDC123, INTS6, LSM2, GSPT1,
MRPS12, WDR77, PSMC3, CSNK1A1, SRSF3, DNMT1, ABCB7, PRPF38B, RPS12, TUBE1, PPP2R1A, IMP3, COPS4, LUC7L3, ANAPC4, MED20, NIP7, SNUPN, LSM5, PSMD2, TOP2A, POLR2C, ORC6, TICRR, THOC3,
SF3B1, ECD, LSM11, LONP1, NUP85, ATP5F1A, COPZ1, GEMIN6, WDR43, LAMTOR2, POLR1C, GPI, ACTR10, RBM10, EIF3F, RFC2, ILF3, DCTN3, TPT1, EIF2B2, U2AF2, RPLP1, TXNL4A, H2BC9, POP4,
HDAC3, KARS1, DDX39B, RPF2, RTCB, PSMB4, KNTC1, PSMC6, RPL35, EIF1AX, RRP9, IGBP1, DDX5, FARSA, ANLN, USP36, CENPN, AQR, PPA1, PARS2, SKIC8, SNAPC2, INCENP, THG1L, BRF2,
HJURP, SRBD1, PSMD6, THAP1, CCT7, PSMB3, URB1, SMC4, DDB1, NUF2, METAP1, TUT1, TBCB, DYNC1H1, ANAPC2, RPP25L, CENPO, PSMD3, NLE1, DCTN4, SRSF7, ALYREF, NOP56, SRRM1, COPS8,
GEMIN2, SAE1, EIF2B4, SKP1, ABT1, RSL1D1, VPS45, KPNB1, DHX37, ISCU, TUBGCP4, PPIL4, SUGP1, MRPL10, ATP5F1D, ELP2, MAD2L1BP, RIOK2, TPX2, UBTF, NHP2, MFN2, WRAP73, POLR3E, ADAR,
JUNB, RPS21, POLR1E, CFAP298, PRC1, TTI2, DDX49, SPCS3, RPL13A, PPIL2, TAF1, PLRG1, DDX10, XRCC6, HMGCS1, FDXR, GAPDH, ZFX, DDX18, LETM1, RPS15A, NVL, EFL1, GFER, NUP93,
RNMT, SPOUT1, RRN3, NUCLEOLIN, GPKOW, TRAPPC8, EXOSC6, TARS1, RBBP5, EIF5A, GTF3C5, SLC25A38, EXOC3, SNRPB, CHMP6, PISD, MYH9, EAPP, MRPL38, CPSF1, SNF8, SRCAP, DIMT1, PTPN11, TANGO6,
GPX4, TRIAP1, RNF20, RPL14, PRELID3B, GAK, TOPBP1, WBP11, DPH3, ATP6V1E1, POC1A, CINP, DDX59, EIF1AD, DHX8, EIF3G, MRPS16, DAD1, GTF3C1, PSMA5, POLR1H, NHLRC2, H2AC17, NELFA, NSL1,
EIF4A1, SNRPB2, PSMD12, DNAAF10, CCNH, DNM2, CDK9, KANSL3, RPLP0, AARS1, NUP155, USP5, NOL10, TTC27, SNAPC1, EIF2B5, SUPT4H1, PDPK1, PRPF40A, YRDC, AAMP, CCT2, RPL27, SMG5, MED12,
BRIX1, CMTR1, MRPL28, RAE1, HAUS5, AATF, ATP6AP1, ANAPC11, SNRNP200, RPL4, RPAP1, EXOSC4, CCNA2, TUBB, NOC2L, ELL, TUBB4B, EIF1, COPG1, RPP30, NUP205, TOP3A, HCFC1, GTF2B, INTS2,
EFR3A, RPN1, PGS1, ACLY, RBMX, POLRMT, DTYMK, AFG2B, WDR83, CWC22, PRELID1, SNAPC3, TCOF1, GTF2F1, SNRNP40, ELP5, UPF2, MFAP1, RAB6A, RPLP2, PSMB7, RMP64, STN1, CSTF3, SLC35B1,
CEP44, TUBGCP2, HNRNPF, PINX1, POLD2, TIMM13, ANAPC1, MARS2, MRPL4, SPDL1, ACTL6A, SUPT16H, KIN, TOMM22, NUP133, NUDC, NOLC1, FBXO5, SF3A2, UBE2L3, UTP4, RPS13, MRPL55, SUPV3L1, AFG3L2,
PRMT5, DHX36, EIF6, RRP12, CDK11A, VBP1, MTPAP, MED26, CAND1, INTS10, WDR70, DDX41, NGDN, PYROXD1, NDUFA11, RBM17, GINS1, PRR13, PAFAH1B1, WDR1, DYNC1I2, PMPCB, PCNA, TPRKB, PCBP2,
DNAJA3, TRRAP, GEMIN5, GRPEL1, COPA, RPTOR, TOMM40, ERCC2, NOL7, ANAPC5, AFG2A, PNO1, TUFM, RPP14, BUD23, MCM3, TIMM44, RBBP6, GNL3, TSG101, AMD1, PKM, DMAP1, VPS25, TAF1A,
RPL19, INTS4, NPLOC4, SNRPA1, GGPS1, LSG1, PITRM1, UBL5, ARPC4, PCYT1A, SEPSECS, RAMAC, DARS1, NPAT, SRSF6, ATP6V1B2, PELO, MAT2A, NCBP1, MED4, DHX15, PHAX, ATR, RPS4X, ZNF407,
GPS1, TUBGCP6, CENPK, PSMD4, TKT, ZWINT, TOE1, WTAP, ZRSR2, TRIP13, RPF1, PDRG1, INTS5, YAE1, PTPA, HAUS1, RFC4, DDX23, ECSIT, SRP72, LTO1, RTEL1, RNGTT, SOD2, DAP3,
TUBGCP5, CSNK2B, NOPCHAP1, EIF2S1, MED22, DOHH, LENG1, TFIP11, RBM25, XRCC5, RPL30, CDC73, SEH1L, POLR2I, PPP1R12A, GET3, SAP30BP, WDR36, PCM1, MRPL41, HEATR1, MED17, BUB1, PNPT1, URI1,
CENPC, ACTR1A, HINFP, FBL, RPL15, HNRNPU, UBE2G2, THOC2, KCMF1, PRPF4, SGO1, SIN3A, HNRNPH1, MRPL58, ARCN1, MED31, RMP24, TEX10, MRPS25, MTOR, CHAF1A, MAPRE1, YY1, MCM6, RPS7,
PSMG3, GEMIN4, CMPK1, CENPW, PDCD7, SF3A3, MRPS18A, RANBP2, UTP25, WDR82, NUP98, SMG6, HAUS3, PSMA3, CIAO3, RFC3, RPS5, EIF3J, ZBTB17, TOP1, TRMT61A, CIRSR, DHX16, PPP1R11, NOP14,
HSD17B10, DNAJC11, CDC5L, MED28, IPO13, NUP160, RACGAP1, CLNS1A, TSEN2, EXOC1, UBA1, BYSL, NOL6, GTPBP8, NAPA, EXOSC7, NDOR1, CIAPIN1, PSMA4, NUBP2, BTAF1, GLRX5, TTI1, DHX33, TAF8,
ILF2, SNRNP35, MRPL47, NCAPH, CFAP20, TTC1, HNRNPM, LTV1, ZCCHC9, ADSL, GTF3C4, VIRMA, ALG13, NDUFV1, MRPS22, AASDHPPT, KCTD10, PPP1CB, MRPL23, OIP5, WARS1, WDR5, DDX51, HSPA8, METTL1,
FBXO11, THOC6, MCM4, CDC7, CCP110, UPF1, EXOSC9, PGAM1, MRPL44, WDR24, TIMM29, SMARCA5, GATB, MRPS10, SMC3, ITGB1, FCF1, CHERP, UBA3, TTC4, SSBP1, AIFM1, PIK3R4, CIAO1, RPUSD4,
DLGAP5, MRPL53, GMPS, RRAGC, XRN2, SDAD1, PPP1R15B, EXOSC8, EIF4E, RBBP8, GABPA, DDX6, ATP5PO, BIRC6, LAMTOR3, BUD31, NOL11, METTL14, WAC, GTF2F2, ATP6V1H, TXNRD1, GEMIN7, RPS29, ATXN10,
PSMA1, RRP15, YME1L1, RRP7A, NOC4L, SEC63, UBE2D3, NOSIP, RBM22, GET1, NOTCH2NLA, KRTAP4-11, RAD17, EWSR1, PPP1R14B, MRPS6, H2BC3, DPH1, NEDD1, GARS1, ZNF830, CCT5, POLR2L, PSMB6, GBF1,
PREB, BOP1, H2BC4, CFL1, MTRF1L, TEDC1, AARS2, ZNHIT3, MVD, ZNHIT2, DHX9, QRSL1, BUD13, GEMIN8, GTF2E1, MTG2, RNPS1, SMG1, ALG14, NOB1, TLK2, SMC6, RPL26, EXOSC2, SPRTN,
UTP18, UBA5, PAF1, TUBA1C, POLA1, GTF3A, SYF2, NRBP1, WDHD1, FKBPL, THOC5, ZNF207, ABCF1, CXXC1, TAMM41, WDR46, NUS1, CDC20, METAP2, XRN1, POLR3K, SENP6, IPO11, MVK, TP53RK,
TINF2, MCPH1, RCL1, LSM10, GPATCH1, EEFSEC, RBM19, SAMM50, TAF6L, ZFC3H1, MRPL46, NUP50, RPL31, DARS2, COPE, CTR9, NAA20, TNPO3, FASN, ELOF1, PRP4K, LARS2, HAUS7, RPS24, CDK12,
PSMC2, SHQ1, ICE1, MRPS23, CCNL1, RPL18A, RPS19BP1, TFDP1, POLR1G, FARS2, MRPL9, NDE1, SF3B2, HDAC2, SNRNP27, DPAGT1, CNOT1, GPN3, SSB, BRAT1, TACC3, ATP6V1C1, WDR7, DDX55, VHL,
HAUS4, MYBBP1A, CHMP5, ANKLE2, NDUFA6, POLR1D, SRP68, SAFB, NAPG, BRD7, CEBPZ, NSMCE2, ARID2, NSMCE1, MCRS1, INO80B, RARS1, LRPPRC, PSMD13, DGCR8, THRAP3, LEMD2, MRPL20, TRMT5, SFPQ,
URB2, CHCHD1, PTP4A1, LIAS, PELP1, ATP5PB, CCT6A, USPL1, SSRP1, TEN1, SNAPC5, MRPL17, ZNF236, SETD1A, RUVBL1, TIMMDC1, IFITM3, EIF2B3, MSTO1, UTP11, TRAPPC5, EIF4G1, TUBGCP3, NFRKB, ESR2,
PPIL1, DDX52, TOMM70, DCTN2, PMF1-BGLAP, CCAR1, TUBG2, WDR55, ELP4, SMS, VDAC1, UTP15, NXT1, MRPL54, MRPS5, EIF3E, POLE, B3GNT6, CENPP, MED30, ACO2, UPK3BL1, TADA3, EPRS1, FUBP1,
COX5A, EXOG, ALG11, GTF3C2, SPC25, PMVK, TFAM, SLU7, NRDC, RPS2, STAMBP, LIN52, CUL2, ACTR2, CHCHD3, USP10, MCMBP, THOC1, TBC1D31, AP2S1, RPS14, POMP, MED29, SLC39A7, ZBTB12,
SLC16A1, TRAPPC11, GTF2H3, U2SURP, SMARCE1, MED21, FIP1L1, TXN, PTPMT1, NFS1, MRPS2, CEP295, IDH3A, NDUFA9, EIF3CL, BCAS2, ATRIP, GTF2H1, KIF15, CCDC86, ZBTB35, H2BC13, PPP2R3C, MPRIP, POLR3C,
SRSF11, CHORDC1, POLR2M, COPS2, BNIP3, KAT2A, EMC3, NDUFB2, HAUS8, MRPL50, ATP1A1, MRPL45, SMC5, COX4I1, PTBP1, RNF168, NOL12, CNOT9, RBMXL1, SNAPC4, CCNC, STX4, SPICE1, CCDC59, KRTAP5-10,
SON, CIT, CLASRP, WDR3, MRPL27, DNTTIP2, UQCRC1, TOMM20, MRPL36, LSM3, VPS18, SRPRA, GRSF1, OPA1, UBE2S, SF3A1, VMA21, CENPU, ARHGEF7, MRPS27, HTATSF1, NCAPG2, DR1, POLE2, NUP43,
NUP214, MASTL, DNLZ, RPL6, CKAP2, INTS3, PSMD1, DCP2, NOP10, UFSP2, EXOSC5, RPS15, NEDD8, PSMG1, CENPT, LSM6, RANBP3, GOSR2, MAGOH, ARPC2, CAMLG, MLST8, NR2C2AP, DDX1, ZC3H3,
THOC7, YARS2, KDM8, PRPF6, TAF10, NOM1, VPS35, MED19, PSMD7, SURF6, ECT2, TRMT6, ISY1, POLR1A, PDCD5, RMND1, ETF1, C19orf53, TRAPPC2, YPEL5, MRPL16, PABPN1, INTS8, PPA2, ACIN1,
OGDH, MRPS33, ATP6AP2, NSA2, RPAP3, CSNK1D, DOLK, RTTN, HAUS2, ESF1, TFB1M, MMS19, HOXA9, PIK3C3, YKT6, TAF1D, GTF2A1, RPL23A, GNL3L, DBF4, ISG20L2, RPL5, EFNA3, ATP6V1G1, FCGR1BP,
TBCA, TRAPPC1, COX17, SMC2, RIOK1, NDC80, MIPEP, KPNA4, RPL32, SLC2A1, H2BC8, DONSON, GTSE1, SRPRB, ATP5F1B, MPHOSPH10, RAD1, TARDBP, DNAJC17, CTC1, NDUFA13, AURKAIP1, HEPN1, INS, AHCY,
ACACA, TIMM22, CCT4, SMNDC1, PUS3, INTS7, MED18, LAGE3, LCMT1, ELP6, KRR1, NOP9, VPS37A, ISCA1, TIMM9, COX20, TRAIP, CENPQ, ELOC, TSEN54, CENPE, H2BC11, NCOR1, 729574, DNAJC8,
RPSA, DNM1L, RPS27A, RPL7A, H2BC5, ARF4, H3C14, FCGR1A, RPL7, RPL38, PDCL2, RPS28

Screen: Cell-essential genes in HSC-4
Authors screened for genes whose KO resulted in decreased fitness in this oral squamous carcinoma cell line
Cells: HSC-4 (Oral Squamous Cell Carcinoma Cell Line)
Setup: Timecourse, 18 Days
Phenotype: cell proliferation
